# TSPO

Organism: Homo sapiens
Source: Enrichr library LINCS L1000 CRISPR KO Consensus Sigs
Set type: genes differentially expressed after knockdown, knockout, mutation or overexpression of the named gene
Resource: https://maayanlab.cloud/sigcom-lincs/#/Download

Up-regulated or higher (248):
OXTR SLIT1 CD96 MAB21L2 CKS2 LRRFIP1 FAR2 HMGCS1 SV2A SPRED2 GJA1 FZD6 DAD1 LSM5 NEDD9 S100A7 TKT ALOX5AP HMMR HPGD CCNG1 DHRS3 CRYBG1 ISG20 CLC
RCAN1 S100A9 LEF1 CRABP1 KRT1 SELENOP JUND NAP1L1 ZHX2 RRAGA DSG1 GAP43 KLF6 ZMYND8 PNMA2 ATP10B TMEFF1 CEACAM7 ATP5PD HEY1 NOTCH3 GNAS PRKCA RHOB FCGBP
B4GALT6 KLK10 LBH DSG3 TPX2 CLIC5 SSX1 APOLD1 TCF7 CCL20 S100A10 ALDH5A1 GPRC5A TAC1 AKR1B10 ETV1 XPO7 MEP1A NES LRP4 RBM34 FABP5 FGFBP1 AREG MBOAT2
ALCAM NPM1 PLGRKT RGCC RBMX SPRR1A HMGB2 CA9 CLCA4 LAMP3 RPL36 OAS3 MRPS16 CIAO3 ATF3 CEACAM6 RAB15 SLC12A2 CXADR S1PR1 KCNK2 ATP9A HSP90AA1 FOXG1 DPH5
PI3 SLC26A3 SPARC SCEL HAPLN1 NUDT9 TCTN2 CA12 SPRR1B LRRN3 CFDP1 EFNB2 RAPGEF5 VSNL1 DDX21 CTNNA2 S100A8 STK17A ZFP36L2 SLC5A6 CA4 NOX1 MYO1B LY6D KRT20
ADM DOK5 TAL1 PTPRZ1 POU4F1 ERAP2 ADI1 BCAT1 NEK7 TMEM100 NTRK2 CYTL1 PTHLH PPBP HSPA5 FERMT1 NEBL KLF7 SCD5 IKBKE AQP3 OPHN1 PON2 GGH CYB5A
IGFBP5 ZNF750 CASP7 NRN1 SCGB2A2 TSPAN3 HSPD1 SPINK5 CEACAM1 SYK EMX2 VAMP5 PTX3 SP110 NMI LGALS4 ACP6 CLNS1A AUTS2 SPRR2B TOX TUBB2B UBE2E3 BCL11B ERGIC3
LTB DEPP1 TRIM9 EXT2 SYBU FHL1 BCL11A CEACAM5 PCK1 MUC2 SMAD1 SIRT3 TRIM22 CX3CL1 RBMS1 EDN3 CST7 HSPB1 FABP1 SMAGP ASPM TRIM29 PF4 IFI27 ADD3
IGFBP2 LYZ GNAQ KRT6A ABCG2 MALL ZNF395 HLA-DOB LMO3 FIS1 TAX1BP1 HSPA1A CXCL8 BEX1 EMP1 CD1A PGAP3 GPA33 CLCA1 GPR19 CHRNA3 MEFV CDH17 SPRR3 ENAH
ADAT1 SLC16A1 MS4A12 NME4 SOX11 KCNJ2 CDH3 NOLC1 SCG2 CEMIP PLEKHA1 TTC17 ROBO1 IVL FGFR1 GNA13 BMP7 ARAP2 ASS1 CDH2 PRAME ANXA1 TYRP1

Down-regulated or lower (248):
ABCA8, ABCB6, ACTG2, ADO, AGR2, AHR, AKAP8L, AKR1B1, ALDH1A3, ANKRD27, ANXA10, ANXA6, AOX1, AP1M2, APOD, ARHGAP29, ASPN, ASRGL1, ATP2A2, AXL, AZGP1, BASP1, BICC1, BNIP3, BTG2,
BTK, C2CD2, C4BPB, CAPN1, CBX6, CCDC69, CCL8, CCND2, CCR1, CCR2, CD14, CDCP1, CFD, CHIC2, CHKA, CHRDL1, CHST2, CILP, CITED2, CKM, COL14A1, COL15A1, COL16A1, COL4A5, COL9A2,
CPM, CREB3L2, CRIP2, CRISPLD2, CRTC3, CRYM, CST4, CTH, CTSH, CXCL9, CYTH1, DACH1, DACT1, DCN, DGKZ, DMD, DNAJC12, DOCK4, DPT, DSE, EDNRA, EGR2, EHBP1L1, EMP3, ENC1,
ESR1, EVI5, F3, FBLN1, FCGR2B, FEM1B, FGL2, FLNA, FLNC, FNDC3A, FOXC1, FST, G0S2, GAS1, GATM, GHR, GPX1, GPX3, GSDME, GSTM3, GSTT1, HHEX, HIC2, HLA-DQA1, HMGN3,
HMGN5, HS2ST1, HS3ST1, HSD11B1, IDO1, IGF1, IL10RA, INTS6, IRAK3, IRF8, JCHAIN, KCND3, KRT19, KRT7, KYNU, LAMA2, LGALS1, LGALS2, LILRB4, LUM, LYN, MAP7, MB, MBP, MEIS2,
METRN, MGAT2, MICB, MLPH, MMP1, MMP7, MN1, MOK, MSMB, MTA1, MUC5B, MXRA5, MYRF, NACC2, NAPA, NBPF10, NEFH, NFKBIE, NOTCH1, NOTCH2, NPY1R, NR2F1, NRBF2, NRP1, NSMF,
NUAK1, NXN, OGN, OSR2, PDGFRA, PDGFRL, PDLIM3, PDZRN3, PER3, PHACTR2, PIK3R1, PITX1, PKM, PLA2G2A, PLAAT3, PLAT, PLBD1, PLD3, PLN, PLPP2, PLXNB2, PLXNC1, PMP22, PNMA1, POLR2I,
PRKACB, PRKAR2B, PRKCB, PRKCZ, PROM1, PSCA, PTGER2, PTGIS, RAMP1, RAP1GAP2, RARRES1, RBP1, RCAN2, RHOBTB3, RNF167, RPS4Y1, RRBP1, S100A4, SCG5, SCPEP1, SERPINF1, SFRP1, SFRP4, SGK1, SGMS1,
SIDT2, SIKE1, SLC16A6, SLC19A2, SLC38A1, SLC43A3, SLC44A4, SLPI, SNAI2, SNCA, SORBS2, SOWAHC, SPATA20, SRPX, STK10, STK26, STK38, STXBP2, TACSTD2, TAGLN, TBC1D8, TBC1D9, TBCB, TCEAL9, TFF1,
TGFB1, THBS1, TIMM17B, TLN1, TMEM158, TMEM165, TMPRSS3, TMSB15A, TNFAIP2, TNNT1, TRAPPC4, TSPAN4, TSPAN8, TXLNA, TYMP, UBE2M, VAMP8, VCAN, WASL, WTAP, ZCCHC24, ZDHHC11, ZEB2
